Organism: Homo sapiens
Source: Harmonizome dataset CMAP Signatures of Differentially Expressed Genes for Small Molecules
Set type: small molecule perturbation
Association: gene-small molecule associations by differential expression of gene following small molecule perturbation
Measurement: gene expression by microarray

Increased expression (96):
IFIT2 PADI1 PRKD3 PIEZO2 TMEM177 MYL10 TRIM10 ZNF609 LOC647070 RPL10 GSK3A PCSK6 ADAM22 ATXN2L DIXDC1 ME1 CFAP70 USF2 DPEP1 WHR1 CYP2C19 SH2D1A SLC35D2 CER1 NR4A1
PECR BBOF1 CTTN ECE2 LGMN KLK8 DNASE1L2 ALX3 GAS8-AS1 PTGDS GRIP2 FARP1 STX2 DAAM1 CYTH4 CEP57 SH3GL3 SMCO4 EPOR HLA-F MYOC MRC2 HBBP1 BACE1 RHOD
CYFIP2 SLC24A3 PLXNA2 TSPYL2 TGM3 ICAM1 GNAI2 GAGE3 IL13 ISG20L2 LETM1 NDRG2 GYPB CD44 AEN KRT75 CDH15 RGSL1 LOC440895 PRB1 CAV3 ERN2 BCL2L14 PIP MINDY3
HMGA1 RBM5 NRP2 KIAA1614 CYP46A1 TRPM2 RORC CDKN2A CHERP TM4SF4 HTR1B PRELP RHAG GMDS SPART UBA6 IRS4 SRSF1 DGCR5 EPHB1 RETREG1

Decreased expression (99):
- ADAMTSL4 (ADAMTS like 4)
- ADIRF (adipogenesis regulatory factor)
- ANXA6 (annexin A6)
- ARHGDIB (Rho GDP dissociation inhibitor beta)
- ARHGEF10L (Rho guanine nucleotide exchange factor 10 like)
- ARHGEF6 (Rac/Cdc42 guanine nucleotide exchange factor 6)
- BATF3 (basic leucine zipper ATF-like transcription factor 3)
- BHMT (betaine--homocysteine S-methyltransferase)
- CA11 (carbonic anhydrase 11 (inactive))
- CBX7 (chromobox 7)
- CCNP (cyclin P)
- CENPE (centromere protein E)
- CFAP45 (cilia and flagella associated protein 45)
- CFAP69 (cilia and flagella associated protein 69)
- CLCA1 (chloride channel accessory 1)
- CLCN5 (Cl-/H+ antiporter 5)
- CLDN15 (claudin 15)
- CRYAA (crystallin alpha A)
- CYP2B7P (cytochrome P450 family 2 subfamily B member 7, pseudogene)
- DAPP1 (dual adaptor of phosphotyrosine and 3-phosphoinositides 1)
- DCPS (decapping enzyme, scavenger)
- DHX8 (DEAH-box helicase 8)
- DNASE1L3 (deoxyribonuclease 1L3)
- DRP2 (dystrophin related protein 2)
- DTX2 (deltex E3 ubiquitin ligase 2)
- EGLN3 (egl-9 family hypoxia inducible factor 3)
- ELOVL4 (ELOVL fatty acid elongase 4)
- ERCC2 (ERCC excision repair 2, TFIIH core complex helicase subunit)
- EVPL (envoplakin)
- F3 (coagulation factor III, tissue factor)
- FAM153A (family with sequence similarity 153 member A)
- FANCF (FA complementation group F)
- FCN3 (ficolin 3)
- FKBP10 (FKBP prolyl isomerase 10)
- FOXN2 (forkhead box N2)
- FTCD (formimidoyltransferase cyclodeaminase)
- FXYD6 (FXYD domain containing ion transport regulator 6)
- G6PC2 (glucose-6-phosphatase catalytic subunit 2)
- GALR3 (galanin receptor 3)
- GRWD1 (glutamate rich WD repeat containing 1)
- HIRA (histone cell cycle regulator)
- HPGDS (hematopoietic prostaglandin D synthase)
- IRF9 (interferon regulatory factor 9)
- JOSD1 (Josephin domain containing 1)
- KIF20B (kinesin family member 20B)
- KIFAP3 (kinesin associated protein 3)
- KIR2DL5A (killer cell immunoglobulin like receptor, two Ig domains and long cytoplasmic tail 5A)
- LGALS9 (galectin 9)
- LHX6 (LIM homeobox 6)
- LSM14B (LSM family member 14B)
- MALL (mal, T cell differentiation protein like)
- MAOB (monoamine oxidase B)
- MARK1 (microtubule affinity regulating kinase 1)
- MATK (megakaryocyte-associated tyrosine kinase)
- MC3R (melanocortin 3 receptor)
- MON1B (MON1 vesicular trafficking associated B)
- MTERF3 (mitochondrial transcription termination factor 3)
- MTERF4 (mitochondrial transcription termination factor 4)
- NCAPH (non-SMC condensin I complex subunit H)
- NFKBIL1 (NFKB inhibitor like 1)
- NIPAL2 (NIPA like domain containing 2)
- NKAIN1 (sodium/potassium transporting ATPase interacting 1)
- NRSN2 (neurensin 2)
- NUDT2 (nudix hydrolase 2)
- P2RX5 (purinergic receptor P2X 5)
- PAIP2B (poly(A) binding protein interacting protein 2B)
- PCDHB3 (protocadherin beta 3)
- PHOX2A (paired like homeobox 2A)
- PLCXD1 (phosphatidylinositol specific phospholipase C X domain containing 1)
- PLEKHM2 (pleckstrin homology and RUN domain containing M2)
- PLEKHO1 (pleckstrin homology domain containing O1)
- PNMA3 (PNMA family member 3)
- PODNL1 (podocan like 1)
- PON3 (paraoxonase 3)
- PSME3IP1 (proteasome activator subunit 3 interacting protein 1)
- RAD54L (RAD54 like)
- RAI14 (retinoic acid induced 14)
- RASL10A (RAS like family 10 member A)
- SEMA6B (semaphorin 6B)
- SIL1 (SIL1 nucleotide exchange factor)
- SMPD2 (sphingomyelin phosphodiesterase 2)
- SUZ12P1 (SUZ12 pseudogene 1)
- SYNPO (synaptopodin)
- SYT2 (synaptotagmin 2)
- TAP1 (transporter 1, ATP binding cassette subfamily B member)
- TARBP1 (tRNA guanosine 2 -O-methyltransferase TARBP1)
- TEX13B (testis expressed 13B)
- TGFBRAP1 (transforming growth factor beta receptor associated protein 1)
- TMEM127 (transmembrane protein 127)
- TMEM185B (transmembrane protein 185B)
- TNS4 (tensin 4)
- TPST2 (tyrosylprotein sulfotransferase 2)
- TRAPPC12 (trafficking protein particle complex subunit 12)
- TRAPPC14 (trafficking protein particle complex subunit 14)
- TREML2 (triggering receptor expressed on myeloid cells like 2)
- TSHZ2 (teashirt zinc finger homeobox 2)
- TSNAXIP1 (translin associated factor X interacting protein 1)
- USP20 (ubiquitin specific peptidase 20)
- VPS37B (VPS37B subunit of ESCRT-I)

Gene list: novobiocin-499
